CRCGN009_HEPG2_24H:J12
Homo sapiens, Harmonizome dataset Carcinogenome Chemical Perturbation Carcinogenicity Signatures

dimpylate 0.65 um perturbation at 24 h in HEPG2 (Carcinogenome)

Set type: small molecule perturbation
Association: gene-small molecule perturbation associations by differential expression of gene following small molecule perturbation
Measurement: gene expression by L1000 assay

Increased expression (25):
CBR3, MAP7, HLA-DMA, NR3C1, AMDHD2, E2F2, RAB11FIP1, SMARCD2, IKZF1, GATA3, MYLK, ST3GAL5, HOXA10, LCN2, MINDY1, INPP4B, NOL3, MLLT11, ABCC5, PACSIN3, DYRK3, JADE2, UPK1A, PIEZO2, CHRNA9

Decreased expression (33):
LDHD, MRPS2, ADI1, CDC20, OXA1L, CCNB1, PCCB, TSPAN4, EGF, CCNB2, CSK, CAB39, CASP3, PCNA, FIS1, PCK2, CASP7, PPP2R3C, CDKN1B, IARS2, TLCD3A, SLC35F2, STX4, SLC7A5, ST6GALNAC2,
GFPT1, TM9SF3, ZMIZ1, SPON2, CLIP2, SESN1, CENPE, MAPK13
